Set: LJP006 MCF10A 3H-MK-2206-3.33
Species: Homo sapiens
Database: Enrichr library LINCS L1000 Chem Pert
Set type: genes differentially expressed after treatment with a drug or compound
Resource: https://clue.io/

Up-regulated or higher (43):
ADD3, ANXA5, APOD, BEX1, BNIP3L, CBLB, CCNG2, CD52, CFD, CHIC2, CRIP1, CTSE, DCN, DPYSL2, FGFR2, GCNT3, GJA1, GSN, GULP1, HOXA5, HSD17B11, IGFBP5, IL6ST, IRS2, KLHDC2,
LXN, NPTX2, PIK3IP1, PLAC8, PRSS3, PSD3, PTK2, RPS27L, SPTBN1, SYNE2, SYNGR1, TGFBR2, TRIM2, TSC22D3, TSPAN13, TUBA1A, TXNIP, VCAN

Down-regulated or lower (24):
- PHLDA2 (pleckstrin homology like domain family A member 2)
- BHLHE40 (basic helix-loop-helix family member e40)
- SLC20A1 (solute carrier family 20 member 1)
- KCNJ15 (potassium inwardly rectifying channel subfamily J member 15)
- BHLHE41 (basic helix-loop-helix family member e41)
- LAP3 (leucine aminopeptidase 3)
- S100A7 (S100 calcium binding protein A7)
- SYNCRIP (synaptotagmin binding cytoplasmic RNA interacting protein)
- SOWAHC (sosondowah ankyrin repeat domain family member C)
- CA12 (carbonic anhydrase 12)
- IGKC (immunoglobulin kappa constant)
- S100A2 (S100 calcium binding protein A2)
- HES1 (hes family bHLH transcription factor 1)
- IDO1 (indoleamine 2,3-dioxygenase 1)
- MAT2A (methionine adenosyltransferase 2A)
- LYN (LYN proto-oncogene, Src family tyrosine kinase)
- EREG (epiregulin)
- IGL (immunoglobulin lambda locus)
- RRS1 (regulator of ribosome synthesis 1)
- ID1 (inhibitor of DNA binding 1)
- IL1B (interleukin 1 beta)
- CXCL8 (C-X-C motif chemokine ligand 8)
- TMEM45A (transmembrane protein 45A)
- FOSL1 (FOS like 1, AP-1 transcription factor subunit)
